Organism: Homo sapiens
Source: DSigDB
Evidence: expression signature from Connectivity Map microarrays

Down in HL60 cells (1):
- SLC16A3 (solute carrier family 16 member 3)

Up in MCF7 cells (4):
ALDH1A3, CYP1A1, CYP1B1, TIPARP

Down in PC3 cells (2):
- LINC00273 (long independently transcribed non-coding RNA 273)
- DCTN1 (dynactin subunit 1)

Up in PC3 cells (1):
- CYP1B1 (cytochrome P450 family 1 subfamily B member 1)

Compound: omeprazole
